Organism: Homo sapiens
Source: Harmonizome dataset Tahoe Therapeutics Tahoe 100M Perturbation Atlas
Set type: drug perturbation
Association: gene-drug perturbation associations by differential expression of gene following drug perturbation
Measurement: gene expression by RNA-seq

Increased expression (100):
AKAP12, HSP90AB1, ERRFI1, HSP90B1, HSPA5, TPM3, EEF2, HERC4, MCL1, ITGB1, COPA, CSDE1, ZCCHC7, GAPDH, GRAMD1B, PABPC1, YBX3, THSD4, CSNK1A1, PRKDC, PDE4D, ACTR2, ADAR, RBM39, IGF1R,
LRPPRC, ASH1L, CANX, EEF1A1, VCL, POTEF, UBR4, TLN1, ELL2, RAB7A, VMP1, PDE10A, PPP6R3, ARIH1, AHNAK, KDM2A, HNRNPU, KRT18, NUFIP2, BNIP3L, DOCK5, KPNA4, WWTR1, TANC2, VIM,
RERE, BRD2, TPM4, STK4, ATP11A, ACTG1, MKLN1, PDIA6, CTTN, HSPA8, SRRM2, ITPR2, STAT3, UBC, LOC102724023, TRIP12, YWHAE, GNAI3, FMNL2, STC1, NPM1, RICTOR, EML4, LDHA, AP2B1,
SETX, POLR2A, USP34, WNK1, NR4A3, SENP6, ZNF207, ANO6, CLTC, KDM3A, STAU1, STAT1, HNRNPA2B1, HSPD1, FBXO11, DYNC1H1, P4HB, FOS, MYH9, NIPBL, TRA2A, SNRNP200, LATS2, HSPA9, MACF1

Decreased expression (100):
- TMSB10 (thymosin beta 10)
- TFPI2 (tissue factor pathway inhibitor 2)
- MT2A (metallothionein 2A)
- RPL35A (ribosomal protein L35a)
- RPLP1 (ribosomal protein lateral stalk subunit P1)
- RPS29 (ribosomal protein S29)
- RPL37A (ribosomal protein L37a)
- RPL31 (ribosomal protein L31)
- RPS15 (ribosomal protein S15)
- RPL38 (ribosomal protein L38)
- RPL5 (ribosomal protein L5)
- RPL12 (ribosomal protein L12)
- RPLP2 (ribosomal protein lateral stalk subunit P2)
- MYL12B (myosin light chain 12B)
- RPL9 (ribosomal protein L9)
- RPL34 (ribosomal protein L34)
- RPL36 (ribosomal protein L36)
- RPS19 (ribosomal protein S19)
- RPL23 (ribosomal protein L23)
- RPL32 (ribosomal protein L32)
- RTN4 (reticulon 4)
- FTL (ferritin light chain)
- RPS27 (ribosomal protein S27)
- ATP5F1E (ATP synthase F1 subunit epsilon)
- RPL19 (ribosomal protein L19)
- NACA (nascent polypeptide associated complex subunit alpha)
- RPS10 (ribosomal protein S10)
- RPL27 (ribosomal protein L27)
- SMC4 (structural maintenance of chromosomes 4)
- RPS21 (ribosomal protein S21)
- RPS6 (ribosomal protein S6)
- RPL17-C18orf32 (RPL17-C18orf32 readthrough)
- RPL35 (ribosomal protein L35)
- ZBTB20 (zinc finger and BTB domain containing 20)
- S100A11 (S100 calcium binding protein A11)
- RPS3 (ribosomal protein S3)
- RPS17 (ribosomal protein S17)
- RPS23 (ribosomal protein S23)
- WSB1 (WD repeat and SOCS box containing 1)
- SEC61G (SEC61 translocon subunit gamma)
- RPL26 (ribosomal protein L26)
- LAMTOR5 (late endosomal/lysosomal adaptor, MAPK and MTOR activator 5)
- UQCRB (ubiquinol-cytochrome c reductase binding protein)
- RPS14 (ribosomal protein S14)
- RPL28 (ribosomal protein L28)
- PNISR (PNN interacting serine and arginine rich protein)
- EGR1 (early growth response 1)
- EIF5B (eukaryotic translation initiation factor 5B)
- RPS16 (ribosomal protein S16)
- COX7A2 (cytochrome c oxidase subunit 7A2)
- RPL30 (ribosomal protein L30)
- RPS8 (ribosomal protein S8)
- SEPTIN7 (septin 7)
- GPRC5A (G protein-coupled receptor class C group 5 member A)
- SLC25A5 (solute carrier family 25 member 5)
- TPT1 (tumor protein, translationally-controlled 1)
- RASAL2 (RAS protein activator like 2)
- CHCHD2 (coiled-coil-helix-coiled-coil-helix domain containing 2)
- RALA (RAS like proto-oncogene A)
- RPS11 (ribosomal protein S11)
- RPL8 (ribosomal protein L8)
- EGFR (epidermal growth factor receptor)
- HMGB1 (high mobility group box 1)
- GSTP1 (glutathione S-transferase pi 1)
- SRSF11 (serine and arginine rich splicing factor 11)
- UBL5 (ubiquitin like 5)
- TUBB4B (tubulin beta 4B class IVb)
- LDHB (lactate dehydrogenase B)
- PBX3 (PBX homeobox 3)
- ATP5MC2 (ATP synthase membrane subunit c locus 2)
- COX4I1 (cytochrome c oxidase subunit 4I1)
- LUC7L3 (LUC7 like 3 pre-mRNA splicing factor)
- TUBA1C (tubulin alpha 1c)
- MRPL51 (mitochondrial ribosomal protein L51)
- PFN1 (profilin 1)
- ANKRD12 (ankyrin repeat domain 12)
- RPL7A (ribosomal protein L7a)
- CBX3 (chromobox 3)
- RPS13 (ribosomal protein S13)
- ZNF292 (zinc finger protein 292)
- TIMP1 (TIMP metallopeptidase inhibitor 1)
- PLCB4 (phospholipase C beta 4)
- PKP4 (plakophilin 4)
- CDK19 (cyclin dependent kinase 19)
- PTBP3 (polypyrimidine tract binding protein 3)
- SPIRE1 (spire type actin nucleation factor 1)
- GADD45A (growth arrest and DNA damage inducible alpha)
- ATP5MF (ATP synthase membrane subunit f)
- RANBP17 (RAN binding protein 17)
- CRIM1 (cysteine rich transmembrane BMP regulator 1)
- CALM1 (calmodulin 1)
- WDPCP (WD repeat containing planar cell polarity effector)
- UBE2B (ubiquitin conjugating enzyme E2 B)
- DIAPH3 (diaphanous related formin 3)
- SFXN1 (sideroflexin 1)
- NDUFS5 (NADH:ubiquinone oxidoreductase subunit S5)
- ZSWIM5 (zinc finger SWIM-type containing 5)
- S100A9 (S100 calcium binding protein A9)
- RPS4X (ribosomal protein S4 X-linked)
- NDUFA1 (NADH:ubiquinone oxidoreductase subunit A1)

Gene list: AT7519_NCI-H23
AT7519 perturbation in NCI-H23 cell line (Tahoe Therapeutics)
